SLC4A3
Homo sapiens, Harmonizome dataset LINCS L1000 CMAP CRISPR Knockout Consensus Signatures

solute carrier family 4 (anion exchanger), member 3.  (NCBI Entrez Gene Database, 6508)

Link: https://ncbi.nlm.nih.gov/gene/6508
Set type: gene perturbation
Association: gene-gene associations by differential expression of gene A following perturbation of gene B
Measurement: gene expression by L1000 assay

Increased expression (249):
AMDHD2, RBM34, CASP10, MCOLN1, MGLL, L1CAM, HSPA1A, EEF1A2, CRYAB, ATF3, ASS1, TFPI2, BHLHE41, PFKFB3, PEG10, JMJD6, NEFM, XIC, QPRT, COL9A3, KCNJ16, PLAAT3, ADM, SFRP1, TUBB2B,
SLPI, MFAP5, HSPA6, ITIH5, DNAJC6, DHRS2, IL6, EGR1, CXCL14, TMT1A, LGALS3BP, GPC3, STK10, HSP90AA1, MVP, IFIT1, DPP4, SERPINA5, PDZD2, SCGB2A2, POLR2D, TAC1, CXCL8, RET, SLC1A1,
HMOX1, MMP1, KLF6, SGCE, H2AC6, ABCB1, LAMB1, SLCO3A1, HSPB8, MMP3, CCNA2, CDV3, ITM2C, RBMS1, ISG20, WIPI1, DNAJC1, ASPA, DST, MAST4, BMP2, AKR1C3, CCN3, PPP2R2B, MAGEA3,
SYNGR3, EPB41L3, SNAP25, PLIN2, GOLGA8A, H1-2, PPIF, TSPAN13, FBLN2, FGF13, RGS5, IFRD2, MXRA5, PELI1, ADAMTS1, LYPD1, MAGED2, HSPH1, EGFL6, OPTN, GADD45A, CLTB, CCN2, UPP1, ANGPTL4,
MAGEA1, VPS37B, MAGEA12, SEMA3B, MEG3, FNDC3B, MAMLD1, IFI27, HIP1R, PDZK1IP1, GNAS, CD70, TNFRSF17, TENT5A, OXTR, PIP5K1B, SAMD4A, DDIT3, NRCAM, EIF5B, SERPINA1, DDX21, FOLR1, PLK2, IL1B,
TGFBR3, TM4SF1, ASAP2, LAMB3, RRAGC, ADGRG2, TIMP4, MYH10, RNF128, LPIN1, TMEM140, PCSK1N, AIM2, SEC62, NOLC1, FAM50A, CDKN1A, NVL, FBXO2, LRRFIP1, SLC20A1, POU2AF1, BST2, OSBPL10, NPY1R,
IGF2BP2, NKX2-2, GAS6, COL15A1, ISG15, CX3CL1, PROM1, PLLP, BEX4, RSAD2, PARP12, RRAD, CTSA, PAGE1, SEPTIN4, GAS1, KRT7, PIM2, EFNA1, FKBP11, RBPMS, COL6A2, ZYX, GBA1LP, UCP2,
MAFB, POSTN, THBS2, CHGB, ADIPOQ, DUSP5, PLCE1, SCUBE2, PXDC1, PNMA8A, ACD, FXR1, CYP26B1, GCH1, TWIST1, EDN3, TAF9, CXCL2, ESF1, WBP4, GBP2, PDK4, IFIT3, CRISPLD2, TNFRSF10B,
EIF6, SNAI2, NEU1, RAB29, RTCA, IER5, GOLGA8H, THBS1, NSA2, LINC00623, PSMA7, HSPB1, MX1, PEX2, RND3, DCHS1, C3, SGCG, CLIC5, FHL2, MMD, RGS16, FAM110B, NR4A1, H2BC5,
NCOR2, NMNAT2, SOX10, ST3GAL1, CHST11, PIEZO2, MEP1A, NEAT1, COL14A1, PPP1R15A, S100B, APOLD1, MEN1, BAMBI, IGF1R, CLK3, DNAJB1, LPCAT1, LIMCH1, SLC39A14, ANKRD11, GAB2, CTSC, AMOTL2

Decreased expression (248):
RPS4Y1, GAPDH, CSTA, MYB, S100A8, CHI3L1, LYZ, RAB25, CYP2B6, ZDHHC6, IGFBP2, RAPSN, SRD5A1, MMP12, TACSTD2, EXPH5, EIF1AY, MLPH, CTSH, ZBTB18, ENC1, SLC25A14, ALCAM, RDH11, TMEM14B,
ALDH2, GJA1, ACAT2, SLCO1B3, CPA3, MPO, CD200, RNASE2, KDM5D, MSMO1, CYP2A6, NPM3, CSRP3, STEAP1, BCL11A, NFATC3, SNCA, S100A9, THAP12, DCXR, APOC1, HPGD, GCA, TMSB15A, HSD11B1,
AKR1B1, LMNB1, GARS1, EIF2AK2, DPYD, MNDA, NUSAP1, IL1RN, TMPO, RNASE6, ALOX5AP, CCL19, HS3ST1, CNN3, MS4A3, PRG2, MMP9, MAD2L1, HAL, PLEK2, SLC37A4, TPSAB1, SQLE, FBXO3, CXCL9,
CD2, ACP3, ACSL5, H2AX, SERPINF1, CST3, HSD17B6, CAPG, TGM2, TMEM168, NCAPD3, GRHL2, HNMT, PGC, RLIG1, PPA2, GCLC, GLB1L2, TFF3, UBAC1, RPS5, LEPR, DPYSL3, POLE2, TMEM158,
ACACA, CD52, SRP9, HOPX, POLR2L, CD9, RBM3, SIAH2, GLUD1, CYFIP1, SORD, HBD, NTS, CTNND1, S100A2, SUCLG2, FXYD3, FOXA1, METAP1, CYBB, CEP15, CYP4F3, SGMS1, DLGAP5, DHCR7,
LRRC40, PCP4, CSF2RB, TSPAN5, MYCL, GSAP, CHKB, DBF4, CPOX, GPX2, LCK, SHROOM2, MICAL2, HP, UBL3, EREG, GLUD2, NEK2, ANGEL2, IRF6, MAOA, KRT1, APOC2, WFDC2, KCNN4,
FGFR1, CAAP1, INSIG1, LTBP1, ALOX5, BMAL2, ANKRD49, FCER1A, ITGB3BP, DCK, PHB2, POLE3, SPRR1B, H1-0, TMC5, RPS17, TYR, ALG6, MB, NIPSNAP2, CD84, SLC44A4, PKIA, ZDHHC13, SPINK5,
ATP2B4, NMU, LY6D, ALDH3A2, EI24, F2R, TARP, EDEM3, CYP51A1, EFHC2, AHSP, CYB5A, FCER1G, KCNMB1, HBB, ANXA10, SDHAF3, PPP1R3C, SH3BGRL, IDH1, LTF, ARNT2, NKX3-1, COPS4, ELANE,
CEACAM5, PCYOX1L, CLEC5A, GLUL, EPB41L4B, LRBA, SLC27A5, ESRP1, PLEKHF2, PCLO, LGR5, KRT2, FBXW2, ANG, MCUB, CDK1, FGFR3, MGAT2, GIMAP4, HADHA, NDP, NFE2L2, UNC13B, TOX3, GET1,
PRUNE1, PASK, ACTL6A, USP7, SSX2IP, EFR3A, SERPINB9, MIOS, COXFA4, CCL15, ERI2, LRIG1, E2F8, SRGN, GSTT1, CLEC7A, RACGAP1, SELL, IL7, SERPINB3, SCD, APLP2, GSTA4
